Gene set: A549 A-366 1ΜM 24H
Species: Homo sapiens
Database: Enrichr library Sciplex Drug Perturbation Signatures 2025
Set type: genes differentially expressed after treatment with a drug or compound
Resource: https://jaspar.elixir.no/

Up-regulated or higher (500):
TMED2, SLC16A5, ZMYND8, GNPDA1, EXOC4, SMC4, IP6K2, UBE2G2, GDI2, TECPR2, NOP53, GPC1, CNOT2, HSDL2, GAPDH, MIA2, GLG1, CREB1, NMT1, RPL27, HSPA5, EIF5B, CNOT11, AP2S1, PHGDH,
PARD3, UQCRQ, TXN2, INTS9, KIF20B, CDC42BPB, PRKAR2A, YLPM1, AKAP1, ORC5, TLN1, HACD3, PAIP2, BRCA1, EYA4, PSMF1, CCT7, ABI2, CMIP, GCNT2, SUPT16H, ZNF277, BTRC, CUL2, ASTN2,
DPY30, KATNBL1, KPNB1, STAM2, ECT2, CAPNS1, NEMF, COQ9, ZNF367, PARK7, CUTA, YY1, PDE4D, SAAL1, TMTC3, FBXO11, PTDSS1, HIBADH, SCN9A, SBNO1, MTO1, ZNF398, TSR1, AKR1B10, TPX2,
ZFC3H1, FBXO34, DNAJC1, ACTN1, C5, ITGAV, CBX3, TMSB10, PFKFB3, PIF1, TOP2A, ANKRD12, GRAMD1B, LPP, STIP1, FYB1, HEXIM1, DLAT, BAZ1B, DOCK1, ALKBH5, EPC1, CENPK, HPCAL1, LGALS1,
GPC6, TMSB4X, SNX7, TGIF1, RPS3, PPP6R3, SCD, CUL4B, BTBD7, SMURF2, GTF2IRD1, IKBIP, SLC38A10, SIRT1, ARHGAP11B, SOS1, DCAF10, YWHAB, LIN52, NCAPD2, GULP1, MAP3K15, CYP24A1, FITM2, AP1S3,
SEC11A, RAPGEF2, PLOD2, SLC1A5, ACTR3, MRTFA, ZNF106, SLC2A13, SKAP2, MRPS33, TMOD3, RECQL, PHB1, HDAC4, ABHD12, PFAS, EIF4H, SRPK2, PPP1CA, CPLX2, MGST1, ZNF592, ANXA1, TMPRSS4, KLHDC10,
JMJD1C, PSEN1, GPR107, MNAT1, HADHA, GPBP1, RPL31, COX6B1, CLTC, GPX2, CD99L2, PIR, CLDN1, MRPL12, ITPR3, ZBTB38, CEP128, NEO1, RPS29, KCTD15, FLVCR1, EGLN1, SEPTIN10, CLPX, NCAPG,
HEATR5B, MFSD12, BSG, TCEA1, LOXL2, RSL1D1, YME1L1, NUP153, SPTAN1, PRTG, COL5A2, MSRB3, ZNF148, MBTD1, MMADHC, CPLANE1, LAMP2, LMAN2L, SLC25A12, CDK6, NOP58, ARHGAP35, ANP32A, RAB10, TMEM181,
MKI67, HMGCS1, CDC42EP4, RPS6KC1, HSPA8, KANSL1, SEMA4B, MYO9B, SMC1A, ARPP19, USP12, FBXW7, PLEC, FAM234A, FLNA, TMBIM6, RPS19, KRT19, TXNDC12, B4GALT5, RPL15, RPS27A, CSNK1G1, HECTD1, TEAD1,
SMG6, KNTC1, PRRC2B, MTA3, TTC23, IDI1, RPS2, RNF121, MYOF, ZFAND3, SKIL, SLC12A2, AKAP12, CEMIP2, LDAH, TUFM, ROCK2, CHD1, JAK1, NAA15, BIRC5, ETF1, TUBA1A, RTN3, P4HB,
WASF2, DENR, UIMC1, OPN3, RASEF, PDLIM5, DHX8, AP3B1, VAV3, TNFRSF1A, PACSIN2, SFTPA2, KYNU, ASAP1, TGOLN2, RRBP1, DESI2, ZNF251, ALCAM, ATP6V0A1, UTY, RPL37A, IMMP2L, TNFRSF10A, DDX56,
DHRS7B, GON4L, IGF1R, NAMPT, SLX4, UTP4, MGST3, PPP2R5E, XRCC5, ABL1, KRT81, EIF5AL1, LRRC8A, CD151, LRRC58, RBM20, MAPKAP1, EHBP1, DCAF6, KRT8, NUP155, ARL2, CASK, LOC112694756, CRTAP,
ARFGEF1, CCT3, BICD1, PRDX5, RNF213, ZFYVE16, NAA25, SREBF2, AKR1C3, TOB2, SCFD2, LRP10, TMEM135, GUSB, LMNB1, TLK1, CEACAM6, S100A11, PPP1R12A, TULP3, HSP90AB1, PSMD8, DHX9, MYCBP2, SLC7A11,
CHAF1A, CASP6, BCAP31, ZNF652, PCSK7, PDSS1, FAT1, NCKAP1, BASP1, CADM1, WRN, LDHA, FCHO2, NONO, UBE2E1, ZDHHC17, CCND1, UBL4A, EIF3I, CDK5RAP2, PTPRJ, GOLIM4, RPS5, PPP1R9A, GPSM2,
ARPC2, COMMD4, TM4SF4, GGNBP2, UBE2R2, SERINC5, MRPL13, ITGB1, DHX36, RPN2, UBTF, POLR2L, SIK3, ACAP2, PARPBP, SPRED2, PCNX1, SLC7A5, ZBTB20, EIF4G3, RPLP0, HUWE1, ZC3H3, FLNB, ALPK1,
BLTP2, CREBBP, ST8SIA4, PHF21A, ARMH3, VIRMA, RPL23, CAP1, SBF2, KTN1, DSPP, PDE8A, INTS2, PEAK1, AGR2, SUZ12, CTDSPL2, ANXA2, ZNF346, EIF1, ACACA, DENND1A, CLDN2, ANKS3, VCP,
SLC3A2, UGP2, NIPA1, DNAJC10, OSBPL8, AIFM1, APRT, LRRC40, PBRM1, BCOR, PTGES3, SPTBN1, ARMC7, DIP2B, S100A6, UBR4, SUMO2, ITFG1, STXBP5, PTCD3, STIL, TRIM9, TRIM56, RFX3, NEDD4,
UNC13A, ADAM17, CHN1, MARCHF6, MDM4, FOXM1, MAP7, FAF1, PPP1CB, CRADD, LNPEP, CELSR1, VMP1, CLEC16A, FADS2, KIFC3, RETSAT, FTH1, RPS18, LRRC23, NASP, EXOSC1, ADAM10, CTSB, PRG2,
PPP2R2C, RUFY2, WNK1, RPLP1, CACNA2D1, PRMT3, UEVLD, TUBB, RDH11, GPHN, TASOR2, PFN1, SLC38A1, RHOA, MAP3K5, MRPS35, GOLGA2, SEPTIN9, ALDH3A1, TYW1, PKM, NF1, CORO1C, MDN1, QTMAN,
XPR1, ATP6V0E1, RCN1, BMPR1A, FTL, MED27, NPLOC4, MELK, ICE1, MFHAS1, TBX3, GRB2, CLPTM1, JARID2, CPA6, ACTG1, SGMS1, SLX4IP, KIF21A, LGALS12, HID1, FMN1, MBNL1, POLA2, NEK9

Down-regulated or lower (500):
PPP1R13B, ABCG2, PLCB4, ENO1, FMNL2, RAB11FIP3, FOXK1, ZNF207, FEZ2, SMC6, GDNF, USP34, DHDDS, SH3D19, ALDH3A2, GLIS3, STIM1, PHACTR4, UBE2G1, ASPM, ATXN3, SEL1L3, BICC1, PLS3, TNFRSF10B,
FBXL17, PCBP2, VEZF1, ARL15, DGKD, FTO, KIF13A, FBXO17, SRBD1, DENND6A, MACROD2, PTGR1, REL, FHIT, KDM3B, MED29, ABCC4, ZP3, LPGAT1, SLC39A11, USP36, HLTF, CNTNAP3, MED13L, ASPH,
QKI, EIF3K, RPLP2, DHX57, HP1BP3, THSD4, PLS1, TMEM245, AKAP13, THRB, PTK2, EEF2K, EGFR, NRP1, NEDD4L, PTPRS, SND1, CSTF3, CANX, USP3, ARHGAP12, CHD9, TNPO1, SHANK2, SP3,
TMEM161B, NTS, VASP, ERBB3, LARGE1, FNDC3B, EPS8, ZNF43, ABCC3, LTBP1, EPB41L4A, MEGF9, ETFA, STT3B, UBE3C, COMT, ZFR, ESYT2, DIS3L2, PAQR5, SUGP2, ADAM9, RAD51B, RTTN, SYNE2,
CNTN1, DDX5, LINGO2, RAB6A, PDCD6IP, NIPBL, GEN1, WDR73, ABL2, ABCC2, PGM2L1, PTPN4, NCEH1, DUSP4, RNPEP, TCF7L2, GMPS, WWTR1, BRF1, RPS15A, PLEKHM3, HIP1, ATP2B1, ZMYND11, RALY,
SFSWAP, NFE2L2, OPHN1, USP48, SLTM, CNTNAP3B, PTEN, AURKA, FRK, FBXO28, ITM2C, LARP7, TSPAN14, ITGB4, HERC4, RAD23B, KDM2A, FBXL7, PPP1R12B, ACAD10, RPL19, DDRGK1, ATXN2, FAF2, ACSL3,
AGFG1, SUPT6H, GABRB3, TBC1D4, SMIM14, ZCCHC7, DHTKD1, ATXN7, SFXN5, SAP30BP, LATS2, EVA1C, MACROH2A1, WDFY2, POLA1, PLAUR, CERS6, PRICKLE2, BIRC6, PKN2, CP, OSBPL9, CRIM1, ADCY8, SPAG9,
HS2ST1, DHRS3, NFIA, HIBCH, PLCH1, USP32, PECR, VPS54, TNS3, ZFHX3, TBC1D22A, RRP36, SPIDR, MTFMT, PPP2R2A, HNRNPC, MUC5B, MYO9A, PLCB1, USP47, ZRANB3, LITAF, IDH1, CNNM2, COP1,
EIF3A, MIGA1, NUFIP2, RAPH1, FAM120A, PLEKHA6, NDE1, SF3B1, AHNAK2, MTDH, SETD2, MCM4, ZSWIM6, XPO1, KIF13B, PSMD12, ERC2, ACBD6, SAMD8, FBXL20, GGA3, TRIO, TESC, SMG1, DENND4C,
PCNX2, DDX1, KANK1, RBM28, ECPAS, SMC3, P4HA1, DIAPH3, MAP3K20, QSER1, ACER3, TMC5, SMURF1, USF2, ENOSF1, PRPF3, DHX29, ACLY, RASA2, PBX1, TANC2, NRG2, ZFAND6, AHCYL2, SLC7A7,
SH3RF1, MARK3, STAT1, FOSL1, CYB5B, HDAC8, LMAN1, APP, MEIS2, ANTXR1, VPS13C, BTBD9, NCOR1, MYO1E, PDS5B, NPTN, ARID1B, WIPF1, RNF19A, STAT3, SLC25A43, FSTL4, ELP4, HIF1A, ARL4C,
PLA2G4A, DOCK5, MAP1B, PSMD1, IFT88, SPATS2L, NSMCE2, TM9SF2, RHOBTB1, ARHGAP18, BHLHE40, RANBP17, THSD7A, APBB2, GPATCH8, TBL1X, RPS27, KLHL22, NFAT5, COA1, PPM1B, MYO1D, STX8, GMDS, PCDH9,
EFNA5, TBC1D8, HSD17B12, SPTLC2, DDX17, TRNT1, RORA, ANKFY1, PPARA, ACIN1, PHKB, PTPRG, UNC13B, MPP3, CCND3, KCTD1, BMPR1B, CYRIB, YWHAQ, IGFBP4, XRCC2, CUX1, GRAMD1A, XRN2, ZFYVE9,
WDR33, RNF145, RBM6, SMAD3, CLNS1A, RCOR1, BCL2L1, SIPA1L3, CPEB4, PHC3, GRIN2D, CDR2, DLG5, ZNF254, ICE2, INPP4B, ALDH7A1, LRP5, ATXN1, PALLD, AKR1C1, MBD5, MORF4L1, PTPRF, CEP126,
TNKS, CHD7, METTL16, TMEM87A, CHGB, TCF12, GBE1, FIGN, ATE1, PTPN12, RPRD1B, GPRC5A, CDK13, TCF25, CUL1, RANGAP1, PTPRK, PDE3A, PAN3, CPT1A, LUC7L3, KMT5B, CA12, FDPS, PDXK,
PSD3, WWOX, COPE, BAZ2B, SLC23A1, RANBP2, NSD2, RBFOX3, TACC2, CNOT7, TGFBR2, IQGAP2, MTIF2, RBM10, HDLBP, CALCOCO2, TM9SF4, BMPR2, ATP5F1B, AATF, INVS, TYK2, FAM133B, TPD52L1, PLXNB2,
NBEA, ARHGAP26, UVRAG, PDE7A, NLK, PTPRM, PCED1B, XRN1, FUBP3, DNM2, EZR, RPRD2, DAPK1, YWHAE, CDK12, ARFGEF2, MLPH, GNE, IQCK, MIS18BP1, WDR70, ZNF766, RPL35, SFMBT2, SLF2,
MTHFD1L, SPIRE1, COPA, EIPR1, LRRK1, NR6A1, WAC, FYCO1, RPL13A, COG7, PAPPA, KDM2B, ARIH1, AP2A2, FKBP2, SEMA3C, TTC28, FGB, FAM107B, CD44, TRPM7, ATP8B1, PCDHB16, STRN3, CACNA1D,
TTC17, RARRES1, MSI2, SCN8A, TRA2B, FGD6, SRGAP1, PPP6R2, WWC1, SQSTM1, ZNF146, NUMA1, PFKP, RBM47, CAMK2D, CLIP2, RBPMS, CYTH3, CTBP2, BLVRB, NUDCD3, DGKH, TUBB4B, RPS11, ASXL2,
SRRM2, SMAD2, FCHSD2, CFLAR, AOPEP, ABCC5, RHPN2, TXNRD1, SETD5, PABPC1, GPCPD1, KIAA1671, EMC10, NRG1, NBEAL1, CCDC57, PRKCE, NCOA1, IRS1, FGA, PDE7B, ATP2A2, PLEKHH2, RIN2, TMEM65
